Organism: Homo sapiens
Source: ChEA3 benchmark signatures
Content: genes that go up after a single transcription factor is knocked out, knocked down or overexpressed (GEO study)

Genes (153):
ABLIM1 ADGRG6 AGO2 AHNAK AHNAK2 AKAP9 ANKRD50 ANLN ARHGEF12 ARL6IP1 ASH1L ASPM BCAT1 BIRC6 BLTP1 BMPR2 CANX CCDC88A CD109 CD164 CDK17 CKAP5 CLTC COL12A1 COL5A1
COLEC12 CSE1L CTNND1 CUL4B DCAF8 DCTN5 DDX5 DHX9 DST DYNC1H1 EIF4G2 FAT4 FBN1 FBN2 FKBP5 FLRT2 FN1 FZD6 G3BP1 GLS2 GNG12 GNPTAB HERC1 HERC2 HERC2P2
HHIP HIPK1 HMCN1 HSPG2 HUWE1 IL33R IL6ST ITGAV ITGB1 ITPR2 KCTD12 KCTD20 KDM5A KDM5B KMT2C KMT2D LAMA5 LAMB1 LENG8 MACF1 MAN2A1 MAP1B MATN2 MCTP1 MDN1
MKI67 MMP1 MMRN1 MT-CO1 MT-CO3 MT-CYB MT-ND1 MT-ND4 MT-ND4L MT-ND5 MTRNR2L1 MTUS1 MYO5A MYOF NAP1L1 NFAT5 NFIB NHSL2 NKTR NPIPB3 NR2F2 NSD1 NUCKS1 NUDT4 PAPOLA
PDLIM5 PGM2L1 PHIP PIK3C2A PKD1P1 PLSCR4 PLXNA4 PREX2 PRKDC PRPF8 PRRC2C QKI RAB10 RAB6A RPLP0 RPS3A SACS SEPTIN11 SHANK3 SLIT2 SMG1 SMN2 SNTB2 SON SPCS3
SPOCK1 SPTAN1 SRRM2 STAT1 SUGP2 SULF1 SULT1B1 SYNE2 TACC1 TAOK1 TFPI THBS1 TMED10 TNPO1 TOP2A TPR TRAM1 TRRAP UBR4 USP34 USP9X UTRN VPS13A VPS13C WSB1
XRN2 ZNF106 ZNF521

Experiment: ZIC3 OE HUVEC HUMAN GSE79306 RNASEQ UP
